KDELR1
Homo sapiens, CM4AI KOLF21J CRISPRi Gene Perturbation Atlas, Harmonizome

Up-regulated genes (235):
PTGER2, C13orf46, DEFB1, ABCC11, KLK3, LOC124906010, PCDHGA4, PAX2, CACNG1, FAM240C, PLD5, KPNA3, PYCR1, TRMT11, IFT70A, GBP2, PLA2G4D, CORO6, SERPINB2, ASPG, TMEM132E, MYF6, CLRN1, LRRC24, IL40,
CCDC187, HMGCS2, IL32, ADAMTSL5, APOBR, CLEC14A, SULT1A3, AK3, LAPTM5, CCDC160, ARL14EPL, GSTT4, ARHGAP25, MUSK, CTSS, CCDC9B, INTS6, NDRG4, CSMD2, RNF151, ANXA10, ATXN7L2, PRRX1, ERICH5, SULT2A1,
MUCL3, DUXB, SPMIP3, SLC34A1, TAS2R4, ASB4, BST1, LRG1, CATSPERT, SPINK13, PRSS38, CNTNAP3C, CA5A, SPRR1B, PRSS57, H2BK1, AKAIN1, DUSP29, CNTF, GTF2IRD2, CCDC154, LOC122526780, NXPE4, ACE, NEURL3,
SERINC1, KCNE2, ZNF596, MYBPHL, H3C14, SELENOI, ATP10A, IL31RA, FBXO40, PENK, MBLAC1, LCN12, SMPX, RHEX, TJP1, RBP4, TMEM217, HAL, POSTN, REN, RSAD2, AKR7L, CBR1, IRGQ, NKX2-6,
LONRF3, SHCBP1L, TCF21, GALNT6, SSTR3, CPO, SULT1A4, KRT222, CFTR, XRCC6, DIS3L2, TAGAP, SLC18A3, GMEB2, OR52E5, UNC13C, RNASE6, USP50, PTTG2, POU2AF1, GAD2, TFAP2A, APPBP2, TSPAN18, HARS1,
GLOD5, STAB1, GABRG1, OAS3, SCRT1, NOX1, FGF8, DNAAF1, CACNG8, OR6B1, CABP7, CARD9, APOL3, ABCF3, NOTCH2NLR, NCF1, GJA5, KNG1, GOLGA8R, STARD6, DERPC, PARVG, TARM1, LEMD2, PITX2,
CBFA2T3, TMPRSS6, OPRK1, IRAG2, CFAP157, ITGAD, ANKRD34A, HLX, NMRAL1, CFHR2, NUTM2B, BCAR3, TOMM20L, KRTAP13-4, GPR22, SLC25A13, SDSL, R3HDML, DMRTC1, EFCAB10, MUC5B, ZNF575, MGAM2, TEKT2, PRAP1,
PCDHA8, LMOD2, IL1B, GCG, ZNF57, NR1I3, MID1, CCL27, CCN5, LGALS2, C15orf62, IL18R1, TMEM212, ZCCHC8, LRRC73, EGFLAM, MAJIN, ART4, DLK2, THPO, ADAT2, FYTTD1, SYN1, KAZN, ANAPC1,
FLRT3, PCDHA13, VSIG10L2, MR1, ZNF366, VSX2, RAB40AL, MINAR2, FBXW9, OXER1, ZBED6, GDPD3, TMEM235, PARP15, ATP8B3, HES4, PAQR3, TAS1R1, USO1, PTPRQ, CIMIP3, CFAP74, SKAP2, FABP1, LGR4,
WASHC3, CLEC6A, HAMP, CAMK2A, AHSG, BTC, PTGIR, AMN, ANKS4B, IKBKB
